# NDUFC1

Organism: Homo sapiens
Source: CM4AI KOLF21J CRISPRi Gene Perturbation Atlas, Harmonizome

Up-regulated genes (250):
ABCE1, ACER3, ACR, ADH1A, ADTRP, ALDH1A1, ALX4, AMIGO1, ANGPTL3, ANXA1, APOBEC1, AQP1, ARL14EPL, ATOH8, ATP1A1, AZGP1, B3GALT2, BEAN1, BMP8B, BOLA3, BRINP3, BTK, BTNL9, C19orf84, C22orf31,
C2CD4D, C4orf50, C9orf50, CACNG1, CAMK2A, CCDC112, CCDC81, CCDC87, CCL25, CCNO, CCR6, CD19, CDC20, CDH19, CEBPA, CELA2A, CENPX, CFAP58, CFAP73, CLEC3A, CLIP4, COPZ2, COX7A1, CPB2, CPLX3,
CSF2RB, CST11, CST7, CTSO, CXCL16, DDX4, DLK1, DLK2, DND1, DPPA2, DUOXA1, DUS1L, DYNLRB2, EBLN2, EFCAB3, EIF4EBP2, ENPP6, EPHX4, ERVW-1, ETAA1, F10, FAM107A, FAM117B, FKRP, FMO3,
FOLR1, FOXN4, GAB3, GAD2, GALP, GALR3, GATA6, GDE1, GFY, GJA5, GLO1, GLYAT, GNG5B, GOLGA6L2, GOLGA8A, GPR26, GPR34, GPR52, GTF3C3, GTPBP4, H2BC11, H6PD, HIGD1C, HLF, IGFBP2,
IL10RA, IL1R1, IMPG1, KANSL1, KCNA3, KCNJ5, KCNK16, KCNK3, KCNT1, KLHL5, KRT15, LAIR1, LAMP3, LANCL3, LDHD, LGALS12, LGALS14, LIMS3, LRRC46, LRRIQ3, LYVE1, MAGEB1, MAL, MAP3K15, MEIOB,
MESP1, MINAR2, MLXIP, MPDU1, MUC17, MYEOV, MYH2, NCF4, NELL2, NMUR1, NNMT, NPAS4, NPB, NT5E, NTRK2, NUP37, NUTM2A, OR10AG1, OR13G1, OR14A2, OR2A25, P2RX1, P2RY11, PATE1, PCBP3,
PCDHA7, PCDHGA9, PCDHGB7, PCGF3, PDE6G, PDF, PECAM1, PFN4, PHOSPHO2-KLHL23, PLA2G4E, PLEKHG2, POPDC2, PRB3, PRDM7, PROX1, PRSS54, PTGER3, RBM24, RD3, RIC3, RIN1, RNF227, RNF39, RXFP1, SACK1A,
SCML4, SEC24D, SEMA3G, SERPINA5, SERPINB8, SERPINE1, SERTM1, SETD5, SFTA2, SHANK1, SHC4, SIX3, SLC22A10, SLC22A25, SLC28A1, SLC30A10, SLC5A7, SLC6A2, SMIM45, SMPX, SNX31, SP140L, SPATS1, SPMIP2, SRD5A2,
SRPRA, SULT2A1, SUMF2, SUMO4, TAF7L, TAFA3, TARBP2, TBC1D1, TBC1D10A, TBC1D8, TBX1, TCF7L1, TCIRG1, TDO2, TEX29, TFEB, TGM1, TM6SF2, TMEM132C, TMEM176A, TMEM182, TMEM45B, TMIGD3, TMPRSS6, TPBGL,
TREML2, TRIM7, TSLP, TTC13, TTC16, UCN, UCP1, UCP3, UHRF2, UNC119B, UROC1, USP49, VPREB3, VSIG1, VSIR, VSX1, VWA3A, WFDC5, ZBTB16, ZCCHC12, ZNF107, ZNF467, ZNF582, ZNF641, ZNF831
